Irinotecan_NCI-H1792
Homo sapiens, Harmonizome dataset Tahoe Therapeutics Tahoe 100M Perturbation Atlas

Irinotecan perturbation in NCI-H1792 cell line (Tahoe Therapeutics)

Set type: drug perturbation
Association: gene-drug perturbation associations by differential expression of gene following drug perturbation
Measurement: gene expression by RNA-seq

Increased expression (100):
ABTB2, HIVEP2, SMAD3, HMGA2, EFNA5, SIPA1L1, PRELID2, NHS, MAML2, IFI44L, INTS6, ZSWIM6, IMMP2L, AADAC, MAML3, KYNU, MAGI2, RAD51B, KCTD16, FAM20C, EHBP1, PRKCA, FNDC3B, TRIO, SUMF1,
LHFPL2, LRMDA, SOD2, DST, GFPT2, ZNF804A, ITPR1, RAI14, GALNT18, ZNF638, ALCAM, ASPH, DDX60L, SP100, GLIS3, SLC5A3, RIGI, GNGT1, ATXN1, TAS2R14, PTPRB, ADAMTS14, SYT1, GLS2, PARP14,
HDAC9, BACE2, ERN1, RFFL, SHB, LIMCH1, HIVEP3, FER, IGSF1, STXBP5, NEDD4L, DHRS3, ANO6, UMAD1, MIPOL1, IFIT2, SAMD9, RARB, SVIL, NABP1, MX1, EZH2, TGFB1, GBE1, RUNX1,
FLRT2, R3HDM2, PLOD2, ITGB3BP, INPP4B, PCDH7, PTPRM, PNPT1, PTK2, AOPEP, TBC1D5, EEF1A1, EXT1, SYNE2, HDAC4, EXOC4, GALK2, L3MBTL4, BBS9, PHF14, EIF2AK2, IRAK2, MTERF1, TMTC2, MAGI3

Decreased expression (100):
VIM, TMSB10, GAPDH, HSP90B1, CXCL8, NAMPT, AKAP12, FN1, STC1, HSPA5, P4HB, PTPN12, PCBP2, GOLGA4, SERPINE1, FTL, LOX, PTMA, LMAN1, IGFBP3, TFPI2, UBC, S100A6, ABCA1, TIMP1,
KDM2A, PDIA3, RAB1A, AKAP13, POTEF, HSP90AB1, CALR, ERO1A, HIF1A, MT2A, EEF2, RPLP1, NPC1, CD44, CANX, LRRFIP1, PABPC1, MARCKS, PDE4D, PTGS2, USP34, ENO1, FTH1, APBB2, HMGA1,
PRRC2C, CALU, IQGAP1, NRP1, ITGB1, GPRC5A, SCD, ZMYND8, RAB27B, CDH13, ZFP36L1, RBPJ, HDLBP, RAP1B, RABGEF1, RIOK3, SETD5, RPL23, SEC31A, EIF1, LDHA, TPM4, GFPT1, PNRC1, NDRG1,
KMT2C, OSMR, RPS6KA3, RPS19, PHLDA1, ACBD3, BASP1, SNX9, COPA, MAP1B, ARHGAP5, KTN1, RICTOR, MYADM, VEGFA, TM4SF1, IER3, CLMP, ITCH, UBA6, OS9, B2M, SPAG9, TTC3, PGK1
